Perindopril (erbumine)_SW 1088
Homo sapiens, Harmonizome dataset Tahoe Therapeutics Tahoe 100M Perturbation Atlas

Perindopril (erbumine) perturbation in SW 1088 cell line (Tahoe Therapeutics)

Set type: drug perturbation
Association: gene-drug perturbation associations by differential expression of gene following drug perturbation
Measurement: gene expression by RNA-seq

Increased expression (100):
- ELL2 (elongation factor for RNA polymerase II 2)
- CD44 (CD44 molecule (IN blood group))
- ERRFI1 (ERBB receptor feedback inhibitor 1)
- ITGA2 (integrin subunit alpha 2)
- SEMA5A (semaphorin 5A)
- NRXN3 (neurexin 3)
- MYH9 (myosin heavy chain 9)
- COL6A3 (collagen type VI alpha 3 chain)
- ANXA2 (annexin A2)
- MARCHF6 (membrane associated ring-CH-type finger 6)
- MMAB (metabolism of cobalamin associated B)
- SBF2 (SET binding factor 2)
- DST (dystonin)
- PTPN14 (protein tyrosine phosphatase non-receptor type 14)
- IGFBP3 (insulin like growth factor binding protein 3)
- AP3S1 (adaptor related protein complex 3 subunit sigma 1)
- EPS8 (EGFR pathway substrate 8, signaling adaptor)
- DCBLD2 (discoidin, CUB and LCCL domain containing 2)
- EPAS1 (endothelial PAS domain protein 1)
- GLIS3 (GLIS family zinc finger 3)
- AFF1 (ALF transcription elongation factor 1)
- SF3B1 (splicing factor 3b subunit 1)
- ANKRD11 (ankyrin repeat domain 11)
- ABLIM3 (actin binding LIM protein family member 3)
- MYOF (myoferlin)
- TTC3 (tetratricopeptide repeat domain 3)
- ZMIZ1 (zinc finger MIZ-type containing 1)
- KMT2C (lysine methyltransferase 2C)
- UBR3 (ubiquitin protein ligase E3 component n-recognin 3)
- PARD3 (par-3 family cell polarity regulator)
- ITGA6 (integrin subunit alpha 6)
- NPM1 (nucleophosmin 1)
- ETS1 (ETS proto-oncogene 1, transcription factor)
- MACF1 (microtubule actin crosslinking factor 1)
- BACE2 (beta-secretase 2)
- MKLN1 (muskelin 1)
- TANK (TRAF family member associated NFKB activator)
- MARCHF7 (membrane associated ring-CH-type finger 7)
- TENT5A (terminal nucleotidyltransferase 5A)
- NECTIN3 (nectin cell adhesion molecule 3)
- PSD3 (pleckstrin and Sec7 domain containing 3)
- FOXJ3 (forkhead box J3)
- LUC7L2 (LUC7 like 2, pre-mRNA splicing factor)
- URI1 (URI1 prefoldin like chaperone)
- TNKS (tankyrase)
- YME1L1 (YME1 like 1 ATPase)
- CALM2 (calmodulin 2)
- MLLT10 (MLLT10 histone lysine methyltransferase DOT1L cofactor)
- NAV1 (neuron navigator 1)
- CNOT4 (CCR4-NOT transcription complex subunit 4)
- ARHGAP5 (Rho GTPase activating protein 5)
- MAP2K1 (mitogen-activated protein kinase kinase 1)
- SLC4A7 (solute carrier family 4 member 7)
- AK1 (adenylate kinase 1)
- UBA6 (ubiquitin like modifier activating enzyme 6)
- PTK2 (protein tyrosine kinase 2)
- TNNC1 (troponin C1, slow skeletal and cardiac type)
- SLC39A14 (solute carrier family 39 member 14)
- RBM39 (RNA binding motif protein 39)
- ACER3 (alkaline ceramidase 3)
- SLMAP (sarcolemma associated protein)
- HUWE1 (HECT, UBA and WWE domain containing E3 ubiquitin protein ligase 1)
- EMP1 (epithelial membrane protein 1)
- HM13 (histocompatibility minor 13)
- CHD1 (chromodomain helicase DNA binding protein 1)
- FAM13B (family with sequence similarity 13 member B)
- PICALM (phosphatidylinositol binding clathrin assembly protein)
- TBC1D22A (TBC1 domain family member 22A)
- MEF2A (myocyte enhancer factor 2A)
- PCNX1 (pecanex 1)
- STXBP5 (syntaxin binding protein 5)
- EREG (epiregulin)
- COG5 (component of oligomeric golgi complex 5)
- TFPI2 (tissue factor pathway inhibitor 2)
- RALY (RALY heterogeneous nuclear ribonucleoprotein)
- ALCAM (activated leukocyte cell adhesion molecule)
- AKAP12 (A-kinase anchoring protein 12)
- YWHAQ (tyrosine 3-monooxygenase/tryptophan 5-monooxygenase activation protein theta)
- VMP1 (vacuole membrane protein 1)
- EGR1 (early growth response 1)
- BLTP1 (bridge-like lipid transfer protein family member 1)
- SRGAP1 (SLIT-ROBO Rho GTPase activating protein 1)
- FMNL2 (formin like 2)
- ERBIN (erbb2 interacting protein)
- LAMB1 (laminin subunit beta 1)
- ECPAS (Ecm29 proteasome adaptor and scaffold)
- AHR (aryl hydrocarbon receptor)
- OXR1 (oxidation resistance 1)
- AP3B1 (adaptor related protein complex 3 subunit beta 1)
- PRP4K (pre-mRNA processing factor kinase PRP4K)
- TCERG1 (transcription elongation regulator 1)
- RAB3GAP1 (RAB3 GTPase activating protein catalytic subunit 1)
- SMARCC1 (SWI/SNF related BAF chromatin remodeling complex subunit C1)
- SGIP1 (SH3GL interacting endocytic adaptor 1)
- HNRNPR (heterogeneous nuclear ribonucleoprotein R)
- DOCK7 (dedicator of cytokinesis 7)
- CASK (calcium/calmodulin dependent serine protein kinase)
- FRMD6 (FERM domain containing 6)
- EIF5B (eukaryotic translation initiation factor 5B)
- RNF145 (ring finger protein 145)

Decreased expression (100):
TMSB10, GAPDH, VIM, UBC, MT2A, ZC3HAV1, B2M, COL1A2, PDIA3, HLA-B, SPARC, F3, GRB10, FNDC3B, HSPA5, ENO1, CXCL8, SDC4, IL6, CALU, CCNI, AHNAK, POTEF, COL1A1, TGFBI,
HSP90B1, P4HB, SOD2, POLR2A, TXNIP, LOX, PTMA, CANX, TFPI, P4HA1, SERPINE1, MARCKS, CDK13, TIMP3, SEC31A, FTL, SEPTIN7, LAMC1, MAP4K4, P4HA2, EEF2, SCARB2, LMAN1, HDLBP, ACTG1,
ITGA5, WAC, MAP1B, HSP90AB1, AKT3, SPAG9, B4GALT5, TPT1, CALR, TMEM165, S100A10, ERC2, KANSL1, LIMS1, ARID4B, LONP2, HMGB2, RPLP1, WSB1, PDE4D, NUCKS1, ZFAND3, COXFA4, PGK1, LDHA,
SRPK2, WTAP, JUN, PRRC1, SEC61G, HILPDA, MT1X, PTGES2, FLNB, GANAB, ZNF292, RPS11, CSDE1, MTPN, TMED9, GRN, IFIT2, COL4A2, RPL37A, SSR2, FEZ2, KDM5B, PLAUR, COL5A2, STAT3
